Organism: Homo sapiens
Source: Harmonizome dataset Carcinogenome Chemical Perturbation Carcinogenicity Signatures
Set type: small molecule perturbation
Association: gene-small molecule perturbation associations by differential expression of gene following small molecule perturbation
Measurement: gene expression by L1000 assay

Increased expression (60):
- CDPF1 (cysteine rich DPF motif domain containing 1)
- H2BC12 (H2B clustered histone 12)
- CXCL2 (C-X-C motif chemokine ligand 2)
- KCTD5 (potassium channel tetramerization domain containing 5)
- AGR2 (anterior gradient 2, protein disulphide isomerase family member)
- RELB (RELB proto-oncogene, NF-kB subunit)
- IL1B (interleukin 1 beta)
- TNIP1 (TNFAIP3 interacting protein 1)
- STXBP1 (syntaxin binding protein 1)
- CEMIP2 (cell migration inducing hyaluronidase 2)
- ADO (2-aminoethanethiol dioxygenase)
- PLEK2 (pleckstrin 2)
- SLC2A6 (solute carrier family 2 member 6)
- ID2 (inhibitor of DNA binding 2)
- DNAJB2 (DnaJ heat shock protein family (Hsp40) member B2)
- IER3 (immediate early response 3)
- IKBKE (inhibitor of nuclear factor kappa B kinase subunit epsilon)
- CNRIP1 (cannabinoid receptor interacting protein 1)
- CXCL3 (C-X-C motif chemokine ligand 3)
- S100A4 (S100 calcium binding protein A4)
- ZC3H12A (zinc finger CCCH-type containing 12A)
- RPP38 (ribonuclease P/MRP subunit p38)
- POLD4 (DNA polymerase delta 4, accessory subunit)
- DRAP1 (DR1 associated protein 1)
- NFKB1 (nuclear factor kappa B subunit 1)
- GRN (granulin precursor)
- RRS1 (regulator of ribosome synthesis 1)
- H2AC19 (H2A clustered histone 19)
- H2BC9 (H2B clustered histone 9)
- FOSL1 (FOS like 1, AP-1 transcription factor subunit)
- HSPA5 (heat shock protein family A (Hsp70) member 5)
- PLCB4 (phospholipase C beta 4)
- WIF1 (Wnt inhibitory factor 1)
- AVPI1 (arginine vasopressin induced 1)
- ZC2HC1C (zinc finger C2HC-type containing 1C)
- SH2D2A (SH2 domain containing 2A)
- CD83 (CD83 molecule)
- PEAK1 (pseudopodium enriched atypical kinase 1)
- HS1BP3 (HCLS1 binding protein 3)
- SLC25A13 (solute carrier family 25 member 13)
- OXSR1 (oxidative stress responsive kinase 1)
- SPINT2 (serine peptidase inhibitor, Kunitz type 2)
- SERPINB8 (serpin family B member 8)
- HBEGF (heparin binding EGF like growth factor)
- LRP10 (LDL receptor related protein 10)
- FAT1 (FAT atypical cadherin 1)
- PRRG1 (proline rich and Gla domain 1)
- LRCH3 (leucine rich repeats and calponin homology domain containing 3)
- FPGS (folylpolyglutamate synthase)
- IL23A (interleukin 23 subunit alpha)
- RGS2 (regulator of G protein signaling 2)
- VAT1 (vesicle amine transport 1)
- PRELID3A (PRELI domain containing 3A)
- TG (thyroglobulin)
- TWF2 (twinfilin actin binding protein 2)
- ZKSCAN3 (zinc finger with KRAB and SCAN domains 3)
- SH2B3 (SH2B adaptor protein 3)
- SRC (SRC proto-oncogene, non-receptor tyrosine kinase)
- CXCL1 (C-X-C motif chemokine ligand 1)
- VEGFC (vascular endothelial growth factor C)

Decreased expression (103):
TOP2A, UBE2C, KIF20A, CDK1, MCM3, TP53, COG2, HEATR1, CCNB2, HACD3, RFC2, PRR15L, NUSAP1, TIMM9, HOXA5, FKBP5, NT5DC2, PSRC1, CDT1, RAD51AP1, HADH, MSMO1, TOMM20, KIF11, RNF167,
SLC25A46, POLE2, CCNF, GOLT1B, CDC45, ESRRG, KIF15, NCAPD2, DNM1, FBXO5, PTH1R, C1QBP, UBE3C, ARB2A, ASF1B, NSDHL, TEX264, LYPLA1, SMARCD3, MAD2L1, EMX2, ALDH3B2, SUV39H1, KDELR1, HJURP,
DDX11, SCYL3, AURKB, MYG1, VSIG4, TMEM176A, PARP6, ING4, EIF4ENIF1, RACGAP1, COA3, PLK1, CCNA2, PATZ1, COQ6, C1QA, ALDH7A1, IRAK1, KIF4A, MMP13, ALG5, UMOD, FOXM1, RBM34, NUDT2,
ITGB3BP, NLRP4, MCM5, EZH2, DEPDC1, POLM, ASPM, ZBED1, VPS39, VDAC1, CDKN3, BARD1, CCNC, CCDC102B, MCTS1, CAB39, PARPBP, BOLA1, SLBP, NRSN2, NEIL3, CDK4, DLGAP5, POT1, GNPAT,
CIAPIN1, HSD17B11, ACSM2A

Set: CRCGN015_MCF10A.WT.HP_24H:L20
3,3'-dichlorobenzidine 32.26 um perturbation at 24 h in MCF10A.WT.HP (Carcinogenome)
